PDE5A
Homo sapiens, Harmonizome dataset LINCS L1000 CMAP CRISPR Knockout Consensus Signatures

phosphodiesterase 5A, cGMP-specific. This gene encodes a cGMP-binding, cGMP-specific phosphodiesterase, a member of the cyclic nucleotide phosphodiesterase family. This phosphodiesterase specifically hydrolyzes cGMP to 5'-GMP. It is involved in the regulation of intracellular concentrations of cyclic nucleotides and is important for smooth muscle relaxation in the cardiovascular system. Alternative splicing of this gene results in three transcript variants encoding distinct isoforms. [provided by RefSeq, Jul 2008] (NCBI Entrez Gene Database, 8654)

Link: https://ncbi.nlm.nih.gov/gene/8654
Set type: gene perturbation
Association: gene-gene associations by differential expression of gene A following perturbation of gene B
Measurement: gene expression by L1000 assay

Increased expression (247):
CSTA, CSRP3, XIC, MAGEA3, XPO7, DEFB1, SFN, TBL1XR1, PLCB1, GJA1, EFEMP1, SPRR3, VTCN1, PLAU, ATP6V1D, MICB, BPGM, SSBP2, ADIRF, GLUL, MARCHF8, SLC4A1, ANPEP, IDO1, MAN1A1,
PDP1, CADM1, ALAS2, KRT5, SMURF2, CPA3, JCHAIN, FUCA1, KRT15, S100A8, DRC9, SRGN, S100A9, TPST2, VCAM1, GMPR, TENT5C, TMEM158, IGFBP5, TMEM106B, H2AC6, SLC15A2, PRKAR2B, MYB, XK,
PRF1, PTK2, GSTA1, RHOB, BLNK, SELENBP1, FKBP1B, NOTCH2, TUBB2A, ANXA1, GCA, B3GNT2, GPNMB, PLXNC1, TRIM29, RASGRP1, RCAN1, CARMIL1, GPM6B, FGFR2, LY96, SERPINE2, TGIF1, GZMH, CA12,
RGCC, TRAPPC2, RNF11, CLIC2, SSX1, APOBEC3G, AHSP, FAM3C, CRABP2, KRT13, DAZAP2, KAT2B, CCL5, GZMB, GZMA, DSE, WASF1, SGMS1, WFDC2, BTK, HS2ST1, EHF, SYT1, HERPUD1, CITED2,
FECH, SERINC5, CYP1B1, CALB1, FLI1, IRF6, BCL2L1, PLEKHF2, PI3, KRT19, GNPTAB, RFC5, HIC2, PPP2R3C, EAF2, ZNF277, KRT6A, CAMK2N1, GNG7, TAL1, PLS3, NFKB2, SLC30A1, PDCD10, CLMN,
HLTF, CD38, ABI1, CXCL10, CD48, PTGS2, OFD1, P2RX5, BCR, GRB7, RNF167, FGFR3, PLAAT4, CMAHP, SH3YL1, TPSAB1, CHAC1, LIPT1, FCGR2B, HBD, KDELR3, CXCL1, ZFP36L2, SPRR2B, NFATC4,
CPOX, HBB, NCOA1, CBX7, RNASE6, CXCL8, TACSTD2, ANKMY2, SLC35A3, LY86, ITPR1, PCTP, ZNF184, MAL, ARL4A, CD86, FCGR3B, DAXX, CHPT1, PLA2G4A, RIDA, ASNS, ARHGEF3, KRT6B, LPAR6,
RAB40B, ACSM3, ATP10D, MRS2, LTA4H, NPC2, OGA, DCXR, IRF4, CRYBG1, ALDH5A1, ACP5, PRKCH, SPRR1B, ENTPD1, MT1X, COMMD10, PRPS2, DCP2, H2BC5, ERAP2, STC1, GLUD2, COX7A2L, FZD6,
RBKS, SNX10, CHST12, EVI2A, MYBL1, H2AC8, TSPAN5, HLA-DOB, COMMD8, DMTN, RDH11, ACAP2, MPP1, TCL1B, KLRB1, STEAP1, S100A2, SAT1, THUMPD1, ALDH1A1, CETN2, EFHD1, MDFIC, NDP, ARG2,
HCRT, TAX1BP3, RLIG1, CALCOCO2, SGPP1, TMEM135, SERPINI1, EEF1AKMT3, WDR47, BLVRB, CREB3L2, KRT18, PPP1R3C, BID, SERPINB9, JAK2, EIF3M, ADD3, HDAC9, SLC6A8, GRAMD2B, TWF1

Decreased expression (249):
GNAS, SOX11, RPS4Y1, TIMP3, TNNC1, CKM, DNAJA3, ACTA1, KLHL41, RTN2, MYBPC1, TTN, SLN, AZGP1, CALML5, MYL2, PDLIM3, MYOT, MYL1, TNNI2, LIMCH1, TNNI1, ATP1A2, PDLIM5, AKR1C2,
ACTC1, LGALS3BP, MYBPC2, TPM3, TNNC2, THBS4, SMPX, EEF1A2, KDM5D, MYL11, IFRD2, EIF1AY, MB, MYH2, IRS2, COQ8A, DES, TENT5A, PCSK1, RET, ABCC3, ADIPOQ, ANXA10, TFF1, TSPAN8,
ACTN2, ATP2A1, SKIC2, MYOM1, LGR5, MYOZ2, FABP4, REEP1, PLA2G2A, DDX3Y, S100P, CCT5, HSPB7, PSMA7, ENPP1, TIMP1, TIMP4, PYGM, PKD1P1, TNNT3, CASQ2, DDX21, TSPAN4, KCNE4, SCG5,
RETREG1, FHL1, LCP1, MEN1, ARID4A, ATP2A2, L1CAM, MGLL, MYH7, NVL, TCAP, KLF6, PTPRM, PFKP, MEOX2, LDHA, STUB1, PTP4A3, PDE4DIP, ENO3, KRT7, CDA, HSPB3, ATP2A3, KLK5,
LDB3, FN1, NPIPA1, CNPY3, NAP1L4, NSG1, CXCL14, HNRNPAB, SYNM, CHGB, AGT, MYOZ1, PIEZO2, TNNT1, LGR4, CA3, PGAM1, TFF2, CGA, TNMD, PPP1R14B, APOBEC2, HAS2, DMD, COX6A2,
AKR1C1, ANXA3, GSTT1, FABP7, FLNC, RNF128, MLPH, ACKR3, DHFR, INSM1, ETFB, ZBED1, MYH1, SH3BGRL3, ZIC1, NFATC3, CD36, NEFH, TGFB3, NPEPL1, CRYAB, EDF1, GABRE, ATP9A, KLC1,
POLR2L, DAPK1, OBSL1, TRDN, TACC3, DNAJB6, COL9A3, BCL11B, ME1, RGS5, HSPB8, CXADR, AOPEP, MAP7D1, MSRB2, MIR22HG, MVP, NAV2, SOWAHC, SYNPO2L, ABHD2, DHDDS, DYNC1H1, SLC1A1, BAG1,
GOT2, SERPINB8, FILIP1L, MYH3, TACC2, YME1L1, GUSB, SPOCK2, TUBB4B, AK1, HSD17B2, GPX3, PER3, RYR1, PLIN1, SRC, SPINK1, C7, MTARC1, U2AF1, PLA2G4C, BMP2, WDR7, SLIT2, MMP3,
CPS1, PON3, RPN2, SGCG, ITGB1BP2, CASQ1, SLCO3A1, DEGS1, KIF1A, SRM, LGALS4, SRPK3, OAS1, LUC7L, SYNJ2, ACACB, UBE2G2, COL9A2, TGFB1, HPD, RBMS1, PTPRC, EPB41L3, CSPG4, DNAJC12,
PRR11, GYS1, NCOR2, MX2, MYL3, STX1A, WDR1, CAND2, SULT1A1, PLCB4, DENND5A, PPA1, SEC61A1, AMDHD2, GAS2, MSL1, ERBB3, PRMT1, SELENOW, SLCO1B3, NXN, USP13, CAMP, KIF5B
